# BBLN

Organism: Homo sapiens
Source: CM4AI KOLF21J CRISPRi Gene Perturbation Atlas, Harmonizome

Up-regulated genes (256):
ETNPPL, PCDHA1, DDX47, NPY2R, CEACAM8, SYT5, MYL10, MDFIC2, AMER3, PAX5, BNC1, SLC5A9, LIPC, CIST1, SCN10A, KCNN4, METAP1D, CYP2C19, C1orf185, HSPB2, TNFRSF19, JMJD7, CCDC190, FYB1, BARX1,
C9orf50, HYOU1, BRINP3, HAL, TPBG, ARSI, YPEL3, COL20A1, DCDC2B, OR2AT4, CFHR3, UPK3BL2, AGR2, LAMP2, MR1, SDS, SERPINI2, APMAP, SPATA22, RNF185, ZNF628, TMSB10, ING4, CACNG3, ZC3H12D,
C9orf152, H3C3, RGPD4, JDP2, EEIG2, ARF3, IRX4, ADRB2, DPF3, PTX3, SGCZ, H4C14, GOLGA7B, STRC, CDH10, PSD4, FGFBP1, SPTBN5, HNF4A, RTL5, KIAA1210, PATL2, SCGB1A1, ABCA7, ZMYND10,
BRICD5, C2CD4A, ADAM33, DUSP9, IQCF1, LTB, OLIG3, PRR4, CCL15, LRRC70, CALHM5, CYP4F22, ANKRD63, GJB3, GIMAP4, INSRR, TNFRSF18, SEMG1, TMEM250, MYLK2, ISLR2, PECAM1, FKBP1B, GPR68, ABRAXAS2,
H2AC15, PARP15, NLRC3, ALOX15B, NPSR1, ZNF436, GYS2, CERKL, BCL2L13, CFAP45, KLF1, POM121C, TICAM1, PSMB5, IKZF3, EDAR, HBD, ETV2, PRSS38, LRG1, STING1, MUC20, CDK16, TFEB, FOLR1,
F7, GLRA3, GNAS, APBB2, MOGAT3, SLC46A3, NHLH1, CSN2, CITED1, GPR35, TRIM7, GNPTG, GRK5, PARS2, MEIG1, RAMP3, TEX35, TMEM272, EIF2S3B, MGAM2, BANF1, LRRC27, DNAI2, CHST3, YIPF7,
RASA4B, GGACT, ZCCHC12, SLC22A14, DAND5, ZNF541, AOPEP, PROKR2, GPR62, GREB1, SPOCK2, PLA2G4E, RIBC1, TCP11L2, TRPM2, ZPLD1, RNASE1, SLC9A3, EMCN, DCAF8L2, SUN5, ADAMTSL5, TAS2R46, BIRC3, CATSPERZ,
CRYGB, SUCLG2, PROB1, SLC5A8, TRMO, PAX6, SPINK9, H4C8, APOL3, EEIG1, PRXL2C, DCT, BID, TRIM31, TAS1R3, GPR20, SH2D6, MYADML2, FOXP3, LRRIQ3, ZCCHC18, KLK7, CLEC2B, KLK3, OR52N2,
APOC4, RASSF10, ISL2, C3AR1, MORN5, LDHAL6A, IGFBPL1, GFAP, DAPP1, APRT, KCNJ5, NWD2, CIMAP1A, B3GNT4, GET4, AKNAD1, PROZ, CHRFAM7A, LOC124902694, GORASP2, TMPRSS11D, CDK3, C2CD4C, HHEX, MYPN,
AURKC, TGM4, CNTLN, AMN, SP5, TBC1D9, HPGDS, OC90, AGBL1, TMC1, GDPD3, GPR151, TSLP, ATOH1, BANK1, SLC36A3, ZNF703, ICMT, TMEM225B, GHRHR, CPB1, FNDC7, TRIM29, CD274, HRH1,
L1TD1, GCSAM, PRSS57, LORICRIN, TLE2, PTPRQ
